BLTP1
Homo sapiens, Harmonizome dataset LINCS L1000 CMAP CRISPR Knockout Consensus Signatures

bridge-like lipid transfer protein family member 1 (NCBI Entrez Gene Database, 84162)

Link: https://ncbi.nlm.nih.gov/gene/84162
Set type: gene perturbation
Association: gene-gene associations by differential expression of gene A following perturbation of gene B
Measurement: gene expression by L1000 assay

Increased expression (249):
CA2, CD40, DNAJA3, SSBP2, PTK2, PRPF4, PDGFC, ID1, GNAI1, SERPINE2, MAGEA3, ARNT2, NUSAP1, SGK1, HHEX, CNOT4, CLU, ALB, CHST15, EGR1, SULT1C2, PAX5, TIMM22, CPE, OSBPL10,
ODC1, NTS, SEC14L1, BLNK, SFRP1, AMIGO2, TGFB1, NOTCH2, ORC1, GOLM1, PLXNB2, CXCL9, RRAGD, ANPEP, APOB, CA12, TBL1X, FAM13A, TMEM131L, VPREB3, ABCC5, GATM, GSTA1, PLOD2, HMGN3,
AKR1C3, POU2AF1, PLA2G4A, AKR1B1, PGRMC2, LOXL1, CD79B, SUPV3L1, ZEB1, CPB1, SLC6A8, DEPTOR, AIM2, MEIS2, P3H2, HS2ST1, PRSS21, FZD2, HSPA4L, CHN1, GSTM3, NAT1, RRS1, DEFB1, APOC3,
MET, CTSA, PIAS1, SLC43A3, KRT14, SAP30, CXCL10, LGR4, FADS3, MOK, DHRS1, ZCCHC14, CISH, SIK3, BST2, TMT1A, PPP3CA, LYL1, TENT4A, TCL1A, APOA1, SORL1, DUSP7, CADM1, SERPINA1,
SLC31A2, RGS13, ABCC1, EXT1, WASHC4, MXI1, NETO2, VTCN1, ZNF512B, ERBB4, SH2B2, VEGFC, GOLGA8A, XPO6, AFF1, MT1HL1, ZNF586, CKAP4, GARS1, EIF3B, USP3, MGRN1, BASP1, GSTP1, KANK1,
PLXNC1, ARHGAP29, SLCO3A1, PDE8A, ALCAM, NUDT9, DGKD, HNRNPD, NMU, DSE, WT1, SLC7A7, TCF7L2, TYMS, KRT16, MT2A, MT1G, CDCA4, PEG10, ALDOB, SUSD4, FRY, GNAO1, BSG, CDKN1C,
CHPT1, AFG2B, LRRC8D, RBM38, CREB3L2, ABHD3, CRISP3, ENG, IL18, ZNF395, FGFR2, CRIM1, CRLF1, BRCA1, RTL8C, CBX6, WDR45B, NOTCH2NLA, ID3, LAPTM4B, PDE2A, EDRF1, HOXC6, SLBP, SPRR2B,
CSTA, APOH, TIMP1, ABCB6, CLDN1, PFAS, DLX2, S100A2, SMAD6, PLEKHM2, MARCHF8, TK1, TMEM259, IGHMBP2, AKR1B10, ZNF91, PLK2, XK, MS4A1, MS4A3, MAGEA12, PLXND1, AGPAT5, FGG, CLC,
NHERF1, CD22, CDH13, ALDH1A1, KRT17, NFE2, ADCY9, SDC4, IDO1, ARHGAP17, MEN1, GCNT1, IRAK3, CLDN10, CUX1, TM4SF4, YTHDF1, PDGFD, SNAP23, IMPA2, AKR7A3, EXOSC4, SLC38A1, FAT2, NR2F2,
SOCS1, MAEA, HNRNPM, BTK, PNN, CELF1, CPA3, PPP1R3C, COQ2, RRP12, CYREN, RXRA, COBLL1, WASF1, ZDHHC6, AXL, WDR91, MT1E, TCF4, CARD10, MCM2, KLHL21, AMPD2, CTNNAL1

Decreased expression (249):
BHLHE41 S100P MYBPC1 FABP7 NFATC3 CDH1 ALOX5AP HOPX COPS7A FAR2 ITM2A NEBL SERPINF1 TSPAN8 STEAP1 GLOD4 IFI27 MT1M CHRDL1 SRPX GPM6B PNMA2 JPT2 TUBB2B LCK
S100B WDR7 KRT19 CXCL8 NMRK1 EMP1 A2M CXCL5 FABP4 LXN PRUNE2 SRPX2 NEFH PRKCQ SLC1A1 BCL11B SELENOW PLP1 ENO2 RAMP1 ZIC1 CUX2 RCAN1 RGS1 PADI2
SPOCK2 CDH3 NRN1 LPXN PDLIM3 SMC1A MBL2 IFIT1 PKIA TMEM47 RETREG1 FXYD3 PDE4DIP NSG1 SCD5 CLCA4 ADH1B DES BCHE ATF3 CEMIP PMP2 FMO2 PLA2G2A OAS1
CTSZ TNNC1 CEACAM1 RARRES1 CEACAM7 MAFF OLFML3 USP18 S100A8 WIF1 TSPAN1 KRT20 MAP2K6 AGR2 PTPRN2 TNFAIP6 TTN ASS1 FHL1 MAL CXCL14 ITM2C CD3D OPHN1 ISG15
AP1S2 LGR5 CD99 ITGB2 SORBS1 AMACR NKG7 MX1 MREG CLDN7 MLF1 EDNRB SLN DHDDS CNPY3 FIS1 SIGIRR SLC2A3 PDE4D PCDH8 ABCA8 ALDH5A1 FYB1 ATP1A2 CCL20
MOXD1 B4GALT6 GPR183 FCGBP RNASE6 NELL2 JAKMIP2 MLPH PECR RGS10 CDO1 MMP7 TNNC2 SCAMP1 EGR2 ENPP4 TYRP1 NRIP3 NAMPT SLA TARP THBS4 LTF TIMP4 TYROBP
TFPT ACTA1 MGAT4A KLF6 CD69 CLDN8 ACTA2 CNIH3 SH3BGR ESRP1 PLCB4 ASCL1 PCSK1 AGA LEFTY1 PTN CELF2 FAM107A SPRED2 ATP1B2 CD9 TTC39A KIFAP3 ACTN2 MAP9
RLN1 PJA2 GABARAPL1 NKX2-2 COX7A1 BCAS1 TIMP3 CHAC1 CRYAB CEACAM6 NR4A3 LGMN CYBA SSPN GNA13 CD8A MSRB2 EXOC5 ELOVL4 FABP5 SLC17A6 ARID4A C1orf54 PRR5L ADRA2A
KIF1A IFI44L GGH CD8B PLA2G4C TNFAIP3 GYG2 CHI3L2 SATB2 ST8SIA1 OLR1 LBH ANOS1 NAP1L2 BEX1 RET AKIRIN1 SCGB1A1 AQP3 MEG3 TPM3 MAB21L2 CD1E ST3GAL5 PLAUR
CEP15 ITGA4 ACAT2 SYNGR3 ATP10B TGFBR3 SMPX TCTN2 ARPC1B SERPINB6 SELENBP1 CLIC5 KCNN2 TAGLN3 TRAT1 SLC5A6 PCSK1N RGCC SPRY2 AK1 S100A14 CH25H LDB3 LDB2
